Gene set: GP-2a
Species: Homo sapiens
Database: Enrichr library LINCS L1000 Chem Pert Consensus Sigs
Set type: genes differentially expressed after treatment with a drug or compound
Resource: https://maayanlab.cloud/sigcom-lincs/#/Download

Up-regulated or higher (247):
ABCD3, ABHD6, ABLIM1, ACAA2, ACAT1, ACP5, ACTR10, ADA, ADAM28, ADGRG2, ADH1B, ADH5, AGT, AKAP11, AKAP12, ALDH1A1, ALDH1L1, ALOX5, AMDHD2, ANOS1, AP2B1, AQP1, AQP9, ARHGAP25, ARHGDIB,
ARID5B, ARPC1B, ATP6V1B2, BACH2, BANP, BCL2L1, BHMT2, BTG1, C1QA, C1QB, C3, CA12, CA2, CAMP, CARMIL1, CCDC86, CCR1, CCZ1B, CD14, CD200, CD36, CD53, CD74, CD93, CD99,
CDC20, CDC25A, CDC25B, CDH5, CDO1, CENPE, CHEK2, CIAPIN1, CLDN10, CLK4, CLU, COQ9, CPB2, CRYAB, CX3CR1, CXCL10, CYB5A, CYTIP, CYTL1, DAAM2, DAPK1, DCTN6, DICER1, DLC1, DMTF1,
DNAJA3, DRAM1, DUSP11, EFR3A, EGFR, EIF5, ELK3, ENPEP, ENPP1, ERAP1, ERVMER34-1, ESR1, ETS1, EXPH5, FABP4, FAR2, FGB, FKBP11, FRMD4B, FRY, GAB2, GALNT14, GALNT6, GANAB, GC,
GGNBP2, GINS1, GLDC, GRIA2, GRK5, GSTO1, HBB, HELLS, HLA-DPA1, HLA-DRA, HOXB2, HSD11B1, HSD17B11, HSD17B2, HSPA1A, HSPA6, HSPH1, IER5, IFI27, IGF1, IKBKB, IL13RA2, IL1R2, IL32, ITGB1BP1,
JAK1, KANK1, KCNJ15, KLF2, KLK10, KMO, KRAS, LAIR1, LDB2, LECT2, LEPROTL1, LMNB1, LTF, LYZ, MAGEA12, MAL, MAP4K4, MBP, MMP13, MRPL15, MRPS30, MSL1, MTRR, MTUS1, MYRF,
NARS2, NCAPG, NCK1, NFKBIA, OPHN1, OXCT1, P2RX5, PAN2, PAX5, PAXIP1, PBK, PCK1, PCSK1, PDE3B, PDLIM3, PDZK1, PIK3C2B, PIK3R1, PLK1, PON3, PRR11, RAPGEF5, RARRES2, RASGRP1, RB1,
RBP1, RBP4, REG3A, RELN, RGCC, RGL1, RGS13, RGS5, RHOH, RIDA, RIPOR2, RNASE1, RNF11, RUFY3, S100A8, S100A9, SAMSN1, SCD5, SCGN, SCRG1, SELENOP, SELL, SERPINA1, SERPINA6, SETBP1,
SLC17A3, SLC24A3, SLC2A2, SLC39A8, SNAP25, SNRK, SNX5, SPARCL1, SPINK2, SPON1, SPR, SRC, SST, STAB1, STEAP1, SUB1, SUPV3L1, SUV39H1, TBC1D1, TCF4, TENT4A, TENT5C, TEX30, TGIF1, THAP11,
TM4SF4, TMEM176A, TMEM176B, TMT1A, TNS1, TRAPPC2L, TRIP13, TSPAN7, UBQLN2, UGT2B28, VPS4B, VTN, VWF, WDR7, ZBED2, ZBTB20, ZFP36L1, ZHX2, ZNF264, ZNF331, ZNF586, ZSCAN18

Down-regulated or lower (241):
ABHD11, ABHD4, ACSL3, ACTC1, ACTN4, ADGRL2, ALDH2, AMMECR1, ANKRD10, ANXA3, AOC1, APOBEC3B, AQP3, AREG, ARFGAP3, ARHGAP22, ARHGAP6, ARMCX2, ASNS, ATF4, ATP2B4, BAD, BASP1, BCL2A1, BEX3,
BMP2, BPHL, CA10, CAPG, CCKBR, CCN2, CD40, CD44, CD46, CEACAM5, CEACAM6, CETN2, CHAC1, CHIT1, CKB, CLGN, CNIH3, COCH, CORO2A, CPE, CRABP1, CRELD2, CSGALNACT1, CTBP2, CTDSPL,
CXADR, CXCL1, CXCL2, CXCL3, CXCL5, CXCL8, CYP11A1, CYP1B1, CYP51A1, DACH1, DDIT4, DHCR24, DIAPH2, DLG5, DLX2, DPYSL3, DSP, DUOX2, EGR3, ELP1, EML1, ENAH, ENPP4, ERBB2, EREG,
F2R, F3, FAIM, FAM168A, FBN1, FCER1A, FEZ1, FZD5, GADD45A, GALC, GCLC, GLO1, GNAI1, GNAL, GPD1L, HDGFL3, HEPH, HMG20B, ICA1, IFRD2, IFT57, IGF2BP3, IGFBP3, IGFBP5, IKBKE,
KCNN2, KCTD3, KDM3A, KLF5, KRT15, KYNU, LEPR, LGALS1, LGR4, LITAF, LMO4, LRP4, LSS, LY75, MAGEF1, MAP1B, MAP9, MAPKAPK2, MKNK2, MLF1, MMP1, MMP12, MMRN1, MRPS12, MUC13,
MXRA7, MYO6, NEDD9, NEFH, NINJ2, NKX2-1, NPC2, NPRL2, NPTX2, NQO1, NRP1, NSDHL, NTS, NUDT4, OLFM4, OSMR, OTULINL, P3H2, P4HB, PACSIN3, PARP8, PCK2, PDLIM4, PEG10, PER3,
PERP, PHLDA2, PIH1D1, PIN1, PLBD1, PLOD2, PLS3, PNKP, PPP1R13B, PRR16, PSPH, PTHLH, PYGB, RAB11FIP1, RAD51C, RFC5, RNF128, RNF167, RNF43, RNF5, ROGDI, RORA, RPS6KA1, S100A10, S100A4,
S100A6, SCD, SCPEP1, SERPINI1, SFRP4, SFTPA2, SLC12A2, SLC22A17, SLC25A36, SLC44A4, SLC6A14, SLC7A1, SLIT2, SMAD3, SMYD3, SOAT1, SORBS2, SPATA20, SPOCK1, SPRY2, ST8SIA1, STAR, STK39, SUCLG2, SULF1,
SYNM, SYT17, TACC1, TADA3, TARBP1, TARP, TCEAL9, TCIM, TESC, TFF1, TFF3, TIMM22, TM4SF1, TM7SF2, TMC5, TMEM158, TMEM255A, TMEM38B, TMPRSS2, TMSB15A, TRIM24, TRPM4, TSPAN6, TSPAN8, TSPO,
TSPOAP1, TTLL1, TUBB2B, TXN2, TXNIP, UGDH, UNC13B, USP46, VIM, WDTC1, WIPI1, WLS, WWTR1, XK, ZBTB16, ZCCHC24
